Organism: Homo sapiens
Source: Enrichr library LINCS L1000 Chem Pert Consensus Sigs
Set type: genes differentially expressed after treatment with a drug or compound
Resource: https://maayanlab.cloud/sigcom-lincs/#/Download

Up-regulated or higher (247):
ACTA2, ADA2, ADAM28, ADD3, ADGRE5, ADI1, AGL, AGR2, AIF1, AK1, AKAP7, ALDH1A2, ALOX5, AMIGO2, ANKRD46, ANKRD6, ANO1, AQP9, ASCL1, ATP5F1A, ATP5F1C, ATP5MG, BAALC, BAMBI, BBOX1,
BEX4, BIRC5, BMPR1A, C5AR1, C7, CADM1, CCNA2, CCNG1, CCR1, CD14, CD200, CD300A, CD59, CD83, CDC45, CDH2, CFI, CHCHD7, CLDN10, CLEC7A, CNN1, COMMD10, CORO1A, COX7B, CP,
CPM, CRIP1, CST3, CST7, CSTA, CTSH, CTSS, CX3CR1, CXCL12, CYBA, CYBB, DCTN3, DEFB1, DEPTOR, DHFR, DHRS9, DLD, DLGAP5, DMAC2L, DNAJC9, DPYSL3, DRC9, EAPP, EGR2, EHF,
ELP5, EPCAM, ERAP2, ERGIC3, ESR1, ESRP1, EYA2, FABP7, FBLN5, FCGR2A, FCGR2B, FCGR3B, FCN1, FGFR4, FMO2, FOXD1, FOXG1, FXYD6, FZD6, GABRP, GATA6, GEM, GINS2, GNAS, GNG11,
GPER1, GPM6B, GSTT1, GSTZ1, GZMA, GZMB, GZMH, HAT1, HMMR, HNMT, HOPX, HPGD, HS3ST1, HSD11B1, HSPA14, HSPA6, HSPA8, ID4, IDE, IDH2, IDO1, IER3IP1, IER5, IGSF6, IKZF1,
IL13RA2, ING3, ITGAE, ITGB3BP, ITM2A, KIF11, KLK10, KLK11, KLRK1, LAMP3, LAPTM4B, LBH, LCK, LDB2, LMBRD1, LMCD1, LMO4, LPXN, LST1, LTF, LY75, LYN, LYPLA1, LYZ, MAGT1,
MAP7, MARCKS, MATN2, MBD2, MCM5, MNDA, MOCS2, MREG, MRPS16, MS4A4A, MS4A6A, MYLK, NCALD, NDRG2, NDUFB2, NKG7, NME4, NME5, NR3C1, NT5E, PDGFRA, PDZRN3, PGAM1, PIK3R1, PIN1,
PLK1, PLSCR1, PRF1, PRKAG1, PRKCQ, PROM1, PSRC1, QKI, R3HDM2, RAB11FIP1, RAB25, RAD54B, RASGRP1, RBP1, RDX, REEP5, RGS1, RGS2, RHOH, RNF167, RPS4Y1, RPS5, S100A12, S100A8, S100A9,
SAMSN1, SATB2, SCP2, SERPINE2, SKP1, SLC15A2, SLC25A11, SLC37A4, SLC39A4, SLCO2B1, SMC2, SNRNP25, SORL1, SPAG4, SPARC, SPON1, SRC, SSBP2, STAP2, STUB1, SYK, TAGLN2, TARP, TCF21, TCIM,
TCTN1, TFPI, TMEM47, TNFRSF1B, TOX, TPGS2, TRAPPC4, TREM1, TRMT5, TRPS1, TSPAN13, TSPAN31, TTK, TXNIP, TYROBP, TYRP1, UBE2C, UBL5, UCP2, VRK1, WNT5A, ZWINT

Down-regulated or lower (244):
SPINK1, ACSL4, SUPV3L1, GNA11, TMPRSS3, MT1E, SERTAD2, MT1H, CBX6, MCTP1, NPC1, AKAP12, CKAP4, EIF5B, NVL, BMP4, CLTC, CTH, CPE, KRT20, SLC38A1, AHSP, RUNX1T1, RBP4, ALB,
BST2, ARNT2, SIRT3, HK2, HMG20B, PLAAT3, TMEM158, NAV2, KIAA0930, NEFH, TPP1, PIEZO1, F13A1, SEMA3B, AKR1C2, KRT7, EEF1A2, COMP, TNFRSF21, DDX3X, CRTC3, STK38, LAP3, SCG2, NMNAT2,
SLC4A1, GAL, SLCO3A1, MT1M, PLPP2, OLFM4, PLA2G2A, FNDC3B, FGFR1, PTGER4, PLXNB2, DNAJA3, MXRA5, PPL, SCNN1A, TENT4A, FST, PLAC8, SOAT1, NKTR, FABP4, DNMT3A, APOD, TRIO, INA,
NTRK2, GDF15, PDGFRL, LAPTM4A, CPOX, ASPN, MAFG, LONP1, CXCL2, SNAP25, SCPEP1, LPCAT4, FASN, CXCL3, DGKD, ICE1, EXT1, SCGB2A2, TBC1D16, WIPI1, IL6, LRRC15, OSBPL10, FABP1, CFD,
AZU1, GLG1, TES, ECPAS, DCK, POSTN, CCL20, ITGA7, CLCN4, CHGB, AHNAK, AVL9, CRABP1, PLEKHM1, ASS1, EFNA1, MFAP5, UGDH, IPO13, FAM120A, P3H1, DOCK3, SPOCK1, CD55, GCC2,
FBLN1, MEST, ISG20, CD9, PDZD2, DNM1L, CLC, WASHC4, KTN1, SNCA, SDC1, L1CAM, PLK2, MX2, ARG2, WASF1, CTSA, PIEZO2, ACSL3, NEFM, ASAP2, PTPRM, TFF1, GREM1, PNMA2,
IFRD2, MKNK2, ZNF281, SLC7A1, PEG10, STMN2, MAGEA6, MAN2C1, PXDN, HMOX1, PPARG, MT1F, KRT18, KRT23, MT2A, GPX1, TXNRD1, MICAL2, JCHAIN, MT1G, MNT, CAST, MAGEA3, SEZ6L2, CAMSAP2,
SLC16A1, ASNS, TAC1, KRT8, TYMP, PJA1, BCAM, IGF2BP3, THBS4, MAOA, ITGB1BP1, DEGS1, NDRG1, CXCL1, MMD, LRRC8D, SGCE, MBNL2, MT1X, F2RL1, HBD, DDX47, DCLK1, DNAJC6, SLC7A8,
MT1HL1, SV2B, PCSK5, CLDND1, TRIB3, SYT1, TENM3, ADIPOQ, BRD4, HACD2, MICAL1, MFAP2, LSM5, MTUS1, NPIPA1, CRABP2, SPINK4, CXCL14, MAGEA1, FOXO1, MUC2, GABRE, GDPD3, FADS3, BMP2K,
MFSD12, GOLM1, PMP22, GCH1, LGALS4, TNMD, NELL2, JAG1, LPAR2, FABP5, PPFIA1, RTN2, NOP2, AIDA, PDE10A, CILP, LEP, MTCL1, ACSL1

Set: Fexofenadine
